Organism: Homo sapiens
Source: Harmonizome dataset LINCS L1000 CMAP CRISPR Knockout Consensus Signatures
Set type: gene perturbation
Association: gene-gene associations by differential expression of gene A following perturbation of gene B
Measurement: gene expression by L1000 assay

Increased expression (250):
HSPA1A, NIBAN1, GPRC5A, ECM1, ATF3, CHAC1, RELB, DNAJB2, COG7, GALC, CXCL8, EGR1, RRAGD, CXCL2, TNFSF10, JUNB, CD83, CXCL1, ADM, FIS1, ZIC1, DNAJB1, MT1F, IFI27, ZC3H12A,
SFXN3, PPP1R15A, ASNS, G0S2, AQP3, BTG2, HSPH1, IL32, MT1X, MICAL2, PIN1, SLC39A14, LGALS3BP, CRISP3, SOBP, SLC44A4, COG2, FOSL1, CD55, RPS4Y1, COCH, CNTN1, AOC1, HERC6, TMPRSS2,
STK39, HLA-DQA1, KLF9, SERPINB1, IFIT1, IKBKE, MXRA7, TAGLN2, INPP4B, RNF167, KDM5D, IFITM1, PGAP3, SAT1, MBOAT2, GOLM1, ABCF1, IRS2, STUB1, EFHD1, CTSE, VAMP2, DUSP5, NRIP3, SGK1,
GNAS, FRS2, OLFML2A, PFKFB3, MT1M, MVP, FOSL2, MXI1, COL9A2, MAFF, PLAUR, FBN2, SLC2A3, SMAD3, INAVA, RNF19B, PIM1, IER5, KRT16, YARS1, GABARAPL1, ZDHHC11, PFN1, ISG20, HERC5,
PFN2, PER1, TRIP10, PLEKHB2, TMBIM1, RFTN1, CA8, ST6GALNAC2, SMURF1, BIK, IFRD1, GCNT3, SLC7A5, AHSA1, CCKBR, ANXA1, ABLIM1, DNAJC2, TGFB1, LRIG1, CYP27B1, ALOX5AP, POSTN, C1S, SULT1C2,
PLTP, KIF1C, PPP1R11, RAB29, STAT6, JUND, CXCL3, SMYD3, MBOAT7, PNMA2, STATH, SOD2, PAM, TIMM22, SORBS3, HSPE1, ARFIP2, CLTB, CITED2, NR4A1, ZNF91, RSAD2, SPRED2, SARS1, KRAS,
WBP2, ATIC, RPIA, ITGAM, XPNPEP1, KYNU, BCL2A1, BEX4, PRKCD, ATP9A, DDIT4, PGGHG, ODC1, P4HA2, RHOB, PMEPA1, SLN, LGALS8, PLP2, ELF4, FMO4, SLC2A1, AREG, LCP1, PKM,
AP1G1, HDDC2, TIMP1, EIF1AY, F13A1, SRC, IL1RN, HSPA6, PTHLH, JMJD6, ITGB2, SETD6, PITX1, PARP12, MAP7, DNM1L, CDV3, MINK1, IFITM3, IER3, VNN1, SQSTM1, S100A11, PRSS1, SPIB,
PRB3, CFDP1, TREM1, UPP1, PEG10, SHFL, MT1G, IFI44L, TICAM1, IRF7, YTHDF1, GTPBP4, ME2, EIF5B, DDIT3, SSB, HECA, PHF11, PPIG, SMURF2, CHGB, AGT, DPT, PPFIBP2, PLEKHB1,
PRSS21, RIOK3, BAG3, CNPPD1, IER2, TLK2, MTMR11, HSPB1, HSPA8, SVIL, MCL1, TNIP1, PAX6, MUC5AC, RAB6B, ARHGEF2, IFI6, RGS16, IL15RA, GTF2E2, DDX21, OCA2, POLR3E, PRB4, SERPINB6

Decreased expression (250):
KCTD12, CXADR, CD200, TMT1A, GREM1, CLU, ALCAM, ENPP2, ID4, TGFBR2, CPA3, STEAP1, NUSAP1, EMX2, CSTA, PALMD, ASRGL1, FABP4, CAV1, CALD1, TSPAN5, CST6, SPON1, TBC1D9B, NR3C1,
BCHE, RAPSN, AGTR1, XIC, SERPINE2, DACH1, ATP10D, COL14A1, SRGN, NPM3, FKBP14, HADHA, ADIRF, ERG, PLSCR4, MPZL2, LEPR, RBM3, NHS, CASP2, SMC1A, SDC2, THY1, FADS1, DNAJB6,
SERINC5, HS2ST1, PRKACB, IDH2, MFAP3L, PBX3, LAMA4, RGS5, GNAI1, GATM, DOCK4, STK10, PLPP3, SEPTIN10, ARHGAP29, SPTSSA, ADGRL4, MID1, WWTR1, SORL1, PTGIS, FST, PAPSS1, CDH2, C4BPA,
KLHL9, COL4A2, LDB2, IDO1, RAB40B, EIF4G1, RARRES1, EIF2S3, CYCS, CD36, ST6GAL1, HMGB3, CLEC11A, CAV2, SAC3D1, CNN3, MAGEA3, CDH1, CA12, PLS3, SLC35A5, GRAMD1C, DEPTOR, FAM3C, CEP57,
MAP2K6, HP, LMO2, PAK1, SELENOF, AP5M1, EMCN, FASN, KLK7, ZNF226, DMD, NDP, LORICRIN, LAMB1, PDZD2, FEN1, SPARC, IGF1, S100A8, TAC1, UGT2B15, CXCL12, SYT1, IGFBP4, ETNK1,
GET1, DCXR, FTO, PLPP1, ZNF544, DHCR24, FHL1, CRIM1, UGT2B4, ALDH3B2, ATXN1, CDH11, TWSG1, NTS, FGFR1, DEGS1, CDH5, GPNMB, NT5E, PLK1, RAMP1, GASK1B, MICALL1, SLC16A5, NUP62,
DOCK10, CPT1A, KLK8, CPOX, FNDC3A, COL8A1, PCSK1, ROBO1, S100A7, DHCR7, SORBS1, MAST4, TGM2, SLC33A1, TMEM47, SKP2, CEL, CHRDL1, DEFB1, CLDN1, FAT4, ID3, CHST2, TMEM165, PLCB1,
F2RL1, OPN3, FMO3, CDC42EP3, AKR1C3, EPAS1, SLIT1, STT3A, PRDX2, NNMT, DCPH1, CP, ABCD3, IRAK3, BACE1, ADH1B, DGLUCY, GGH, CFHR2, ALDH1A2, YAP1, GBP1, HLTF, CYP2J2, SEC24D,
CCL2, SH3BP4, DAP, COL5A1, FNBP1L, FBN1, ACSBG1, SOX17, PID1, TST, PNN, EREG, GBA1LP, UBR7, MARCKS, PPARG, SLC22A4, HAL, CTNNAL1, RACGAP1, PAPSS2, TXNDC15, GPR37, LIG1, P4HB,
CALCRL, JCAD, FCHSD2, IMPA2, ZBTB35, BEX1, CEBPA, DHFR, EDN3, INSIG1, S1PR1, ICMT, RAPGEF5, PHTF2, SEC23A, LGR4, ARG1, DKK2, HDGFL3, PGM1, RCAN1, PLN, IL33, CLDND1, ADGRG6

Set: PRMT1
protein arginine methyltransferase 1. This gene encodes a member of the protein arginine N-methyltransferase (PRMT) family. Post-translational modification of target proteins by PRMTs plays an important regulatory role in many biological processes, whereby PRMTs methylate arginine residues by transferring methyl groups from S-adenosyl-L-methionine to terminal guanidino nitrogen atoms. The encoded protein is a type I PRMT and is responsible for the majority of cellular arginine methylation activity. Increased expression of this gene may play a role in many types of cancer. Alternatively spliced transcript variants encoding multiple isoforms have been observed for this gene, and a pseudogene of this gene is located on the long arm of chromosome 5. [provided by RefSeq, Dec 2011] (NCBI Entrez Gene Database, 3276)
Link: https://ncbi.nlm.nih.gov/gene/3276
